Organism: Homo sapiens
Source: Harmonizome dataset LINCS L1000 CMAP Signatures of Differentially Expressed Genes for Small Molecules
Set type: small molecule perturbation
Association: gene-small molecule associations by differential expression of gene following small molecule perturbation
Measurement: gene expression by L1000 assay

Increased expression (18):
DDIT3, IL1R2, FOS, G0S2, MT2A, BCL6, 1060P11.3, FEZ1, SLC6A8, BTG2, C5AR1, ROBO1, DUSP1, IFRD1, DDIT4, SLC38A1, UPP1, HMGCS1

Decreased expression (8):
- GLO1 (glyoxalase I)
- MAP3K5 (mitogen-activated protein kinase kinase kinase 5)
- NPR3 (natriuretic peptide receptor 3)
- PLK1 (polo like kinase 1)
- RNF167 (ring finger protein 167)
- S100A7 (S100 calcium binding protein A7)
- SRC (SRC proto-oncogene, non-receptor tyrosine kinase)
- YWHAE (tyrosine 3-monooxygenase/tryptophan 5-monooxygenase activation protein epsilon)

Gene list: BRD-K06593056_-666_MCF7_6.0_h_10.0_um
